Procainamide (hydrochloride)_SK-MEL-2
Homo sapiens, Harmonizome dataset Tahoe Therapeutics Tahoe 100M Perturbation Atlas

Procainamide (hydrochloride) perturbation in SK-MEL-2 cell line (Tahoe Therapeutics)

Set type: drug perturbation
Association: gene-drug perturbation associations by differential expression of gene following drug perturbation
Measurement: gene expression by RNA-seq

Increased expression (100):
GOLGA4, AKAP12, MT2A, HSPA5, GBE1, GARS1, HSP90B1, CXCL8, BHLHE40, NGLY1, CHD1, CLIP4, ELL2, UBA6, NAMPT, RNF145, ERO1A, ESYT2, TSC22D2, MSN, ADAM17, EIF1, CDK19, TMF1, MMP12,
GPRC5A, NUP58, TENM1, EGLN1, BCKDHB, BTAF1, SETD5, MT1X, ZNF292, FHIP1A, NDRG1, ARRDC3, AKAP10, USP3, PNPLA8, SPAG9, ERRFI1, RPS2, SEC24A, VMP1, KLF6, RNMT, KMT2E, KDM7A, SREBF2,
RIOK3, GNAI3, HELZ, HSP90AB1, HERC3, AP2B1, SMAP1, COPB1, RB1CC1, P4HA1, ATP13A3, HILPDA, DDIT4, TPM3, SUCO, TAF1D, CD109, CEP70, BNIP3L, RARS1, POM121, IGFBP3, MLF1, H1-4, ZBTB43,
ANXA5, NAV2, PSME4, RLF, MMAB, GPR137B, SNAPC3, MTHFD2, SRP54, PDK3, CIRSR, ANP32B, MIS18BP1, PRKCI, STARD4, TOP2A, DENR, OGA, RPL21, CSTB, LCORL, ZNF654, CITED2, RPS12, FBXO42

Decreased expression (100):
IMMP2L, FMN1, NLGN1, NRG3, LSAMP, VIM, FRMD4A, SERPINA3, CCND1, PTMA, SERPINE2, FN1, HSP90AA1, SPARC, RAD51B, DST, IFI6, TMSB10, RNF213, ENO1, ZBTB20, IGF1R, LRMDA, FHIT, RPL35A,
PKM, SP100, FRMD5, HDAC9, HNRNPA2B1, SFTPA2, SLC39A11, PARP14, CHST11, HLA-B, AGAP1, PGK1, TNNC1, CDK6, EIF2AK2, TMTC2, IGF2BP2, COMMD10, PRAME, B2M, IFI16, VDAC1, ENO2, CBX3, SOX6,
CTTN, GAPDH, SIPA1L1, IFI44L, SOX5, EHBP1, KCNQ5, HNRNPH1, CTSD, BCAS3, KPNB1, EIF4G3, RUNX1, IFIH1, SQSTM1, PLSCR1, EXOC4, STAT1, BMPR2, MAML3, PMEL, TBL1XR1, MSI2, BICD1, LINGO2,
SEPTIN9, PMEPA1, BPTF, DIAPH2, LINC02798, FOXP1, SVIL, MAML2, RPS24, DIP2C, RERE, RIGI, GNB1, ARID1B, IFIT3, YWHAB, TAF15, FAF1, LPP, ZMYND8, HLA-E, MELTF, CADM1, CTNNA1, PTPRG
